Vilanterol_NCI-H1573
Homo sapiens, Harmonizome dataset Tahoe Therapeutics Tahoe 100M Perturbation Atlas

Vilanterol perturbation in NCI-H1573 cell line (Tahoe Therapeutics)

Set type: drug perturbation
Association: gene-drug perturbation associations by differential expression of gene following drug perturbation
Measurement: gene expression by RNA-seq

Increased expression (100):
PDE4D, HSP90B1, LMO7, ENO1, ERRFI1, FAM13A, GAPDH, GRAMD1B, TOP1, PM20D1, NR3C1, SEMA3C, JMJD1C, CSNK1A1, BIRC3, PITPNC1, GCLC, ELL2, DNAJC3, AKAP12, HSP90AA1, P4HA1, ARGLU1, AREG, CXCL8,
DSPP, CEACAM5, ITGA2, NFKB1, NAMPT, CEACAM6, MCL1, IRS2, CAV1, FNDC3A, CEMIP, TBC1D8, TTC3, SPAG9, BAIAP2L1, BCAR3, PDIA3, RNF145, ZNF638, DYNC1H1, AKAP9, DSCAM, SEC31A, SEC61A1, PDIA6,
TNFAIP8, RPS12, STC1, ESYT2, HECTD1, YWHAZ, HSP90AB1, ATP2B1, MACF1, NIPBL, BMP6, SPTBN1, TANC2, IFI6, NSUN6, GFPT1, TM9SF2, XRN2, HSPA5, SLC38A2, SYAP1, NEDD4L, SLK, HNRNPU, ARRDC3,
YTHDC1, KMT2E, FBXO11, ANKRD12, ATP1B1, FNDC3B, BZW1, DYNC2I1, DNAJC1, CANX, OGA, MAP3K20, RPS2, GIGYF2, GOLGA4, MYOF, RAB1A, GOLGB1, ARIH1, CD163L1, TPR, DOCK5, KTN1, PHLDB2, FNIP1

Decreased expression (100):
EGFR, ASPH, ERO1A, PTPRM, FTH1, PHLDA1, PKM, TMSB10, SHANK2, THSD4, MT2A, NDRG1, PDLIM5, CAPZA2, LOC112694756, EGR1, RNF213, STAT1, NABP1, TNS3, RPLP1, RPS24, PATJ, MYO1D, LRP1B,
AGAP1, RPL35A, TRAF3, CES1, PTMA, VCL, MCU, VOPP1, SRGAP1, SP100, SRRM2, ADAM32, GSK3B, SLCO4A1, ATG7, SOD2, SCD, NHS, TAPBP, CMIP, HMGA1, ZBTB20, POLR2A, MAML3, MYH9,
FOSL1, RPL30, MAML2, FTL, ADAR, MGAT4C, TBC1D22A, ABLIM1, KRT8, ANKRD10, WASF2, ST14, KCMF1, PRKCA, HLA-B, PTGS2, RPS25, OAS3, LAMA5, GM2A, TXNRD1, PTK2, RAB27B, IGFBP3, OSMR,
JUP, NDE1, SHB, TRAPPC9, RPLP0, LGALS12, TRIO, NPTN, NRIP1, AGRN, CDCP1, EFNA5, PPP2R2C, RPL31, ADAM9, WDR1, LDHA, GPC6, SDC4, TJP1, MT1X, NF1, F11R, SHC1, CELSR1
